Organism: Homo sapiens
Source: Enrichr library LINCS L1000 Chem Pert
Set type: genes differentially expressed after treatment with a drug or compound
Resource: https://clue.io/

Up-regulated or higher (52):
ADCY9, ALOX5AP, APC2, ARHGEF3, ARID5B, ARL2BP, ART3, ATAD2, ATP2A3, ATXN2L, B9D2, BAG3, BBS4, BEX4, CA4, CAPZA2, CCHCR1, CDC14A, CDKN2A, CTBP2, CTRB2, CXCR5, DNAJC6, GAS2, GRIN1,
HAVCR1, HCG4, HDAC6, HLF, HSPG2, HTR5A, ITGB5, IVD, KCNJ16, KIAA0509, LGI1, ME2, MOG, NGB, NPAS2, NR6A1, NRCAM, NRG1, NUP133, PC, PIGV, POLR2E, PTGDR, RAB11B, RAI14,
TAF6, TAX1BP1

Down-regulated or lower (37):
ZNHIT1 BAIAP3 ARL3 ANK2 GATA3 PTPRF DNAH6 GTF2E2 POLR1HASP C2orf72 CHERP DEPDC1 DPM3 CEP97 ITSN1 BTN2A2 ZP2 ZNF839 ASGR2 EBP ZNF84 SNHG20 GPRASP3 FEZ2 ZNF821
ZNF83 CACNA1I ICAM3 KRT5 DKC1 GNG5 ATP6V0E1 C2orf68 ZRSR2 ZNRF4 ASCC3 ZPBP

Set: CPC004 HEPG2 6H-iopanoic acid-10.0
